Organism: Rattus norvegicus
Source: Enrichr library DrugMatrix
Set type: genes differentially expressed in rat or human cells and tissues after a compound
Resource: https://ntp.niehs.nih.gov/drugmatrix/

Up-regulated or higher (294):
Abcb11, Abcb6, Abcc2, Abcc3, Acaa1b, Acadvl, Acox1, Acox2, Acp2, Acy1, Adi1, Adora3, Adra2b, Agt, Ahcy, Aifm1, Ak3, Akr1c14, Akr7a3, Alad, Alas1, Aox1, Ap2m1, Apcs, Apoa1,
Apoe, Arhgef7, Arl1, Atp6v1c1, Azgp1, Babam2, Bkgd, Bnip3l, Bola1, Bsg, Btf3, C17h6orf62-ps1, C5h1orf50, C9, Ca8, Canx, Carmil3, Ccdc86, Cd14, Cd302, Cept1, Ces1c, Churc1, Cib2, Cidea,
Cisd1, Cks1b, Clk4, Cltc, Clu, Cmbl, Cmc1, Cnn3, Cops4, Cops9, Cox19, Cpn1, Cpt1a, Cpt2, Creg1, Cstb, Ctsl, Cyb5a, Cyp1a1, Cyp1a2, Cyp2c11, Cyp2c22, Cyp2c6, Cyp3a18, Cyp3a23-3a1,
Cyp3a9, Cyp51, Decr1, Degs1, Dnajc15, Dph3, Dpys, Dsp, Ece1, Eef2, Eif2s1, Eif3g, Eif5, Emc10, Emc3, Enpp2, Ephx1, Erlin1, Esd, Exosc4, F5, Fabp7, Fcgrt, Fh, Fndc3b,
Ftcd, Fth1, Furin, Gabarap, Gadd45a, Gamt, Gars1, Gclc, Gda, Glod5, Glyatl2, Gnpnat1, Grhpr, Grpel1, Gsr, Gsta2, Gstm1, Hadh, Herpud1, Hikeshi, Hmgn1, Hprt1, Hrg, Hsd17b2, Hspa8,
Hspb8, Hspe1, Iars1, Idi1, Igfbp2, Il1rap, Inmt, Insig2, Irak1, Isca2, Itpa, Jade1, Jagn1, Kdelr2, Pnp, Klkb1, Lamp1, Lamtor1, LOC120102456, Lrpprc, Lsr, Mal2, Manba, Maob, Map2k5,
Marchf6, Mat1a, Mbl1, Mcrip2, Minpp1, Mlycd, Mogs, Mrpl14, Mrpl17, Mrpl18, Mrps33, Mst1, Mtarc2, Mtss1, Ndufb11, Nedd8, Nherf1, Nlgn2, Nme1, Nqo1, Nupr1, Osbpl9, Osgin1, Pabir1, Pah,
Pcbp1, Pcca, Pdlim1, Pgam1, Pgrmc1, Pitpnb, Pkp2, Plekhb1, Pnpla2, Pon2, Ppcs, Ppif, Ppp4r3a, Prdx1, Prelid1, Prps1, Psma4, Psma5, Psma6, Psmb3, Psmb7, Psmc2, Psmc4, Psmd11, Psmd2,
Psmd3, Psmd4, Psmd6, Psme1, Puf60, Pum3, Rab11a, Rab5if, Rack1, Rasl10b, Rbis, Rbpms2, Rdh10, Retsat, RGD1561181, RGD1564906, Rnf139, Rpl32, Rpl6, Rps11, Rps17, Rps20, Rps3a, Rps6, Rps8,
Rraga, Sar1b, Sec23b, Selenof, Sephs2, Serp1, Serpina10, Serpina3c, Serpind1, Slc10a1, Slc22a1, Slc22a18, Slc22a7, Slc25a20, Slc3a2, Smad5, Smim14, Snrnp25, Snw1, Sod1, Sparc, Spcs3, Srm, Srsf11, Stat3,
Stbd1, Sts, Stt3b, SULT1C1, Sumo3, Tcp1, Tfrc, Tgoln2, Timm10b, Timm8a1, Tmed10, Tmed2, Tmed7, Tmed9, Tmem14c, Tmem176a, Tmem205, Tmem223, Tmem256, Tmem50a, Tmt1a, Tnfrsf1a, Tor1aip1, Tprg1l, Tpsb2,
Tsku, Uba2, Ube2b, Ubl3, Ubqln1, UGT1A6, Ugt2b15, Ung, Urah, Use1, Uso1, Vdac2, Vps25, Vps29, Vtn, Wdr12, Yars1, Yipf5, Yrdc

Down-regulated or lower (306):
Notch2, Oaf, Fbp1, Helz2, Gckr, Gnb1, Psmb10, Dynll1, Hal, Avpr1a, Hao2, Pxmp2, Tpt1, Dpyd, Ca3, Cth, Serpina3m, Fgb, Mif, Clpx, Cideb, Dcxr, Bmal1, Eef1g, LOC679725,
Slco2b1, Ppp1r3c, Nrep, Gck, Optn, Itih3, Copb2, Rmnd5a, Aif1, Atp5f1c, Lrpap1, Atp5pb, Enpep, Sc5d, Hspa5, Tyrobp, Trim28, Pkdcc, Sert1, C1qb, Lamp2, Cd74, Psma2, Plaat3, Akr1d1,
Mdh2, Tcea3, Mtarc1, Myh9, Carhsp1, Dhrs1, Cxxc5, Ndufb5, Adh1c, Hsd3b7, Rpl23, LOC100910973, Mrps35, Rpl10a, Cebpa, Cul3, G6pc1, Mrps5, Pklr, LOC120101643, Stmp1, Pex5, Pgap6, Ibsp, Cpeb4,
Clcn1, Vmp1, Fads1, Pfdn1, Psme2, Lypla1, Cdo1, Slc66a2, Hnrnpk, Upb1, Csrp1, Txndc15, Apoa2, Nit1, Galnt11, Suclg1, Cyp2a2, Rcl1, Ldha, Ndufs7, Pts, Cavin3, Kmo, Pgrmc2, Cdc42,
Pigr, Msmo1, Nit2, C1s, Tram1, Ccl6, Gsta3, Ier2, Slc19a2, Nipsnap1, Rbp1, Eef1b2, Fasn, Ankrd13c, G0s2, Ppa1, Pyroxd2, Baat, Mrpl9, Atp5mc3, Fabp1, Stac3, Erp29, LOC302085, Sigmar1,
Mgat4b, Ctdsp1, RT1-Da, Comt, Mvd, Gnmt, Fahd2a, Ddc, C3, Fam162a, Cyp2f4, Kynu, Phb2, Zfp36l1, Mtch2, C1qbp, Arhgef19, Fetub, Cp, Tat, Ldhal1, Shmt2, Arf5, Ugp2, Lcat,
Fmo1, Prodh2, Rhot1, Acss2, LOC685548, RGD1309362, Apoc1, Rrp7a, Vkorc1, Rdh7, Depp1, Tsc22d1, Perp, HSD3B, Gc, Chka, Fbxo9, Pdk1, Slc2a2, Rpl39, Cmtr1, Hsd17b6, Orm1, Mpc1, Gstt3,
Znrf1, Sdhb, Acsl1, Ilk, Lipc, Tmem150a, Id2, Kank1, Etfb, Rnls, Crot, Nipsnap3a, Pfdn5, Gdi2, Mrps16, Sult2a1, Tnfrsf9, Hsbp1, Sub1, Sccpdh, Psmg1, Hmgcs1, Lrp1, Slc37a4, Glul,
Tm4sf4, Rpl10, Katnbl1, Aadac, Macrod1, Lhpp, Ccdc126, Amfr, Enpp3, Serping1, Mrps12, Adipor2, Aadat, Khk, Clp1, Rnf8, Nr1h4, Pemt, Mgat3, C4bpa, Echs1, Apoa5, Plg, Pbld1, Rab38,
Mpnd, Gspt1, Nme2, Plpp3, Dmgdh, Tln2, Serf2, Rcbtb2, Rarres2, Alb, Gjb1, Fads2, Pck1, Abcc6, Acly, Prph, Pdia4, Tent2, Csad, Agpat2, Selenop, Dnaaf9, Ninj1, Nsdhl, Ndufb10,
Atp6v0b, Popdc2, Rida, Abi1, Clta, Nudt4, Asic3, Mcee, Srd5a1, Gk, Rps19, Acaa2, Pgk1, Trim5, Sult1a1, RGD1565157, Mgst1, Pmvk, Cxcl12, Akr1a1, Tst, Tars1, Arap1, Cyp2e1, Ang,
Hoga1, Tsen34, Cdc50a, Fbxw5, Txn1, Gldc, Atp5mc1, Spp2, Pnrc1, Sdhd, Sult1e1, Plac8, Bckdhb, Serpina3n, Vps51, Icam1, Pon1, Hp, Usp3, C4bpb, Wfdc2, Rdh11, Cycs, Acsl3, Ndufb8,
Gbe1, Tacr1, Akap4, Rnase4, Cyp7a1, CES5

Set: Sertraline-210 mg/kg in Corn Oil-Rat-Liver-1d
